Organism: Homo sapiens
Source: Harmonizome dataset Tahoe Therapeutics Tahoe 100M Perturbation Atlas
Set type: drug perturbation
Association: gene-drug perturbation associations by differential expression of gene following drug perturbation
Measurement: gene expression by RNA-seq

Increased expression (100):
- SAMD4A (sterile alpha motif domain containing 4A)
- TEAD1 (TEA domain transcription factor 1)
- AOPEP (aminopeptidase O (putative))
- MMP16 (matrix metallopeptidase 16)
- KAZN (kazrin, periplakin interacting protein)
- IMMP2L (inner mitochondrial membrane peptidase subunit 2)
- TIMP2 (TIMP metallopeptidase inhibitor 2)
- KIRREL1 (kirre like nephrin family adhesion molecule 1)
- NBEA (neurobeachin)
- AKAP13 (A-kinase anchoring protein 13)
- PPP6R3 (protein phosphatase 6 regulatory subunit 3)
- SOX6 (SRY-box transcription factor 6)
- RAB21 (RAB21, member RAS oncogene family)
- SOD2 (superoxide dismutase 2)
- AMBRA1 (autophagy and beclin 1 regulator 1)
- TRAPPC9 (trafficking protein particle complex subunit 9)
- EIF4G1 (eukaryotic translation initiation factor 4 gamma 1)
- PPP3R1 (protein phosphatase 3 regulatory subunit B, alpha)
- TSHZ2 (teashirt zinc finger homeobox 2)
- THSD4 (thrombospondin type 1 domain containing 4)
- GALNT18 (polypeptide N-acetylgalactosaminyltransferase 18)
- RBM33 (RNA binding motif protein 33)
- RALGAPA2 (Ral GTPase activating protein catalytic subunit alpha 2)
- PRKG1 (protein kinase cGMP-dependent 1)
- ANKRD36C (ankyrin repeat domain 36C)
- DHRS3 (dehydrogenase/reductase 3)
- WDR27 (WD repeat domain 27)
- RASA3 (RAS p21 protein activator 3)
- AATF (apoptosis antagonizing transcription factor)
- ARHGEF3 (Rho guanine nucleotide exchange factor 3)
- EXOC4 (exocyst complex component 4)
- TPK1 (thiamin pyrophosphokinase 1)
- ZNF608 (zinc finger protein 608)
- TMEM131 (transmembrane protein 131)
- THBS1 (thrombospondin 1)
- SNX4 (sorting nexin 4)
- TNRC6B (trinucleotide repeat containing adaptor 6B)
- UMAD1 (UBAP1-MVB12-associated (UMA) domain containing 1)
- TAF15 (TATA-box binding protein associated factor 15)
- TBCD (tubulin folding cofactor D)
- UTRN (utrophin)
- IGF2BP2 (insulin like growth factor 2 mRNA binding protein 2)
- EEF2 (eukaryotic translation elongation factor 2)
- PRIM2 (DNA primase subunit 2)
- KCNE4 (potassium voltage-gated channel subfamily E regulatory subunit 4)
- TMCC1 (transmembrane and coiled-coil domain family 1)
- FOXK1 (forkhead box K1)
- VPS13B (vacuolar protein sorting 13 homolog B)
- ARIH2 (ariadne RBR E3 ubiquitin protein ligase 2)
- IDE (insulin degrading enzyme)
- ATP6V1C1 (ATPase H+ transporting V1 subunit C1)
- STAT3 (signal transducer and activator of transcription 3)
- NUDCD3 (NudC domain containing 3)
- GALNT11 (polypeptide N-acetylgalactosaminyltransferase 11)
- CBX5 (chromobox 5)
- MLLT10 (MLLT10 histone lysine methyltransferase DOT1L cofactor)
- PRKCE (protein kinase C epsilon)
- SLC39A11 (solute carrier family 39 member 11)
- HECTD4 (HECT domain E3 ubiquitin protein ligase 4)
- ROCK2 (Rho associated coiled-coil containing protein kinase 2)
- ZNF160 (zinc finger protein 160)
- SLC2A1 (solute carrier family 2 member 1)
- FNIP1 (folliculin interacting protein 1)
- MTUS1 (microtubule associated scaffold protein 1)
- RDX (radixin)
- MAPKAPK2 (MAPK activated protein kinase 2)
- GOLGB1 (golgin B1)
- ERCC3 (ERCC excision repair 3, TFIIH core complex helicase subunit)
- UBE3A (ubiquitin protein ligase E3A)
- ERI3 (ERI1 exoribonuclease family member 3)
- FBXW4 (F-box and WD repeat domain containing 4)
- DLG5 (discs large MAGUK scaffold protein 5)
- ARFGEF2 (ARF guanine nucleotide exchange factor 2)
- CCDC93 (CCC complex scaffolding subunit CCDC93)
- XIRP2 (xin actin binding repeat containing 2)
- IWS1 (interacts with SUPT6H, CTD assembly factor 1)
- CDK13 (cyclin dependent kinase 13)
- SKIL (SKI like proto-oncogene)
- TAS2R14 (taste 2 receptor member 14)
- KDM6B (lysine demethylase 6B)
- PRPF18 (pre-mRNA processing factor 18)
- PBX3 (PBX homeobox 3)
- SH3PXD2A (SH3 and PX domains 2A)
- ZMIZ1 (zinc finger MIZ-type containing 1)
- ARHGAP35 (Rho GTPase activating protein 35)
- PTPRN2 (protein tyrosine phosphatase receptor type N2)
- GLS2 (glutaminase 2)
- RBAK-RBAKDN (RBAK-RBAKDN readthrough)
- PTEN (phosphatase and tensin homolog)
- ST3GAL1 (ST3 beta-galactoside alpha-2,3-sialyltransferase 1)
- TCF12 (transcription factor 12)
- SMAD4 (SMAD family member 4)
- DCAF8 (DDB1 and CUL4 associated factor 8)
- PDE7A (phosphodiesterase 7A)
- PKDCC (protein kinase domain containing, cytoplasmic)
- BCL2L1 (BCL2 like 1)
- LIMD1 (LIM domain containing 1)
- ATP8A1 (ATPase phospholipid transporting 8A1)
- CENPP (centromere protein P)
- SLC30A7 (solute carrier family 30 member 7)

Decreased expression (100):
GAPDH, VIM, PABPC1, MEST, HSP90AA1, PTMA, HSP90B1, RPS6, PEG10, PDE4D, NIPBL, ZNF292, CENPF, RPLP0, FTL, RPS8, MGP, RPLP1, RACK1, RBPJ, RPS19, IER3, HNRNPU, NPM1, RPL11,
ENO1, P4HA1, HSPA5, RPL12, TOP2A, PDIA3, NDRG1, RPS24, TPI1, TPT1, ACTG1, TPX2, SOX4, NAP1L1, RPL23, JMJD1C, QKI, RLF, RPL19, HNRNPA2B1, TMSB4X, RPS11, B2M, RPS14, MT2A,
TRIO, TUBB, CANX, RPS23, MATR3, MARCHF6, EIF1, FOXC1, UBE2D2, RPS5, COL1A2, CENPE, LDHA, OGA, RPL35A, ZFP36L1, PELI1, RPL27A, SSBP2, KTN1, POU2F1, PDIA6, KPNB1, SEPTIN7, RABGEF1,
TRA2A, MAP3K2, ZFAND3, HMGB1, TPR, RPS10, RPS4X, PKM, DEK, MSRB3, LOC112694756, RPL8, CAPZA2, PGK1, NEK7, IRF2BP2, APLP2, ITM2B, CCNI, PPP2R5C, RPL7A, FBXO11, S100A9, RPS3, GOLGA4

Set: Doxycycline (monohydrate)_AN3 CA
Doxycycline (monohydrate) perturbation in AN3 CA cell line (Tahoe Therapeutics)
